# Asciminib_NCI-H1573

Organism: Homo sapiens
Source: Harmonizome dataset Tahoe Therapeutics Tahoe 100M Perturbation Atlas
Set type: drug perturbation
Association: gene-drug perturbation associations by differential expression of gene following drug perturbation
Measurement: gene expression by RNA-seq

Asciminib perturbation in NCI-H1573 cell line (Tahoe Therapeutics)

Increased expression (100):
TXNRD1, SPAG9, LAMC2, NAMPT, PGK1, GSK3B, LMO7, PPFIA1, ERO1A, LAMB3, DSCAM, ANKRD10, HNRNPU, TOP1, PTPRM, UVRAG, ELL2, RICTOR, ASPH, ANXA5, PCBP2, DDX5, EIF4A2, ATP13A3, ADAM9,
FHIP1A, MYH9, ERRFI1, KDM3A, ADAM17, ECT2, PPP6R3, GLS2, SLTM, NUP58, KDM6A, ETS1, PPP2R2A, DENND4A, TPD52, SOD2, ARL8B, SDC4, PLEC, USP9X, HOOK2, DHX15, OGA, NCKAP1, BZW1,
RNF145, SMG1, NPTN, USP53, SEMA4B, CNOT1, ABTB2, CDC73, RAD21, KRT8, STRN3, HNRNPA3, ANXA2, DYNC1H1, ZFC3H1, JAK1, SMURF1, ARRDC3, ITGB1, NGLY1, MYO5B, MKI67, MATR3, PDLIM5, RASA2,
ARFGEF2, TES, VEZT, CEACAM6, MAP3K4, SUCO, MCL1, CTNNA1, PUM2, HIVEP2, UBE2D3, PPP1R15A, GPAT3, YEATS2, ACTR3, UBA6, APP, KANSL1, FZR1, CASC3, CSDE1, PRRC2C, FXR1, PPTC7, FGD6

Decreased expression (100):
- GAPDH (glyceraldehyde-3-phosphate dehydrogenase)
- EGFR (epidermal growth factor receptor)
- HSP90B1 (heat shock protein 90 beta family member 1)
- MT2A (metallothionein 2A)
- NDRG1 (N-myc downstream regulated 1)
- FTH1 (ferritin heavy chain 1)
- PTMA (prothymosin alpha)
- PHLDA1 (pleckstrin homology like domain family A member 1)
- RPLP1 (ribosomal protein lateral stalk subunit P1)
- PABPC1 (poly(A) binding protein cytoplasmic 1)
- TMSB10 (thymosin beta 10)
- S100A10 (S100 calcium binding protein A10)
- RPS6 (ribosomal protein S6)
- PDE4D (phosphodiesterase 4D)
- PITPNC1 (phosphatidylinositol transfer protein cytoplasmic 1)
- TPT1 (tumor protein, translationally-controlled 1)
- CYP24A1 (cytochrome P450 family 24 subfamily A member 1)
- FTL (ferritin light chain)
- SLC25A37 (solute carrier family 25 member 37)
- P4HB (prolyl 4-hydroxylase subunit beta)
- RPS25 (ribosomal protein S25)
- EGR1 (early growth response 1)
- PDIA3 (protein disulfide isomerase family A member 3)
- ANKRD12 (ankyrin repeat domain 12)
- RPL35A (ribosomal protein L35a)
- INTS6 (integrator complex subunit 6)
- RPS8 (ribosomal protein S8)
- S100P (S100 calcium binding protein P)
- TMEM45B (transmembrane protein 45B)
- RPL34 (ribosomal protein L34)
- RPL31 (ribosomal protein L31)
- GOLGB1 (golgin B1)
- GOLGA4 (golgin A4)
- RPS23 (ribosomal protein S23)
- P4HA1 (prolyl 4-hydroxylase subunit alpha 1)
- FRY (FRY microtubule binding protein)
- CALM1 (calmodulin 1)
- SEC24D (SEC24 homolog D, COPII component)
- RPS19 (ribosomal protein S19)
- WASF2 (WASP family member 2)
- RPS29 (ribosomal protein S29)
- AKAP9 (A-kinase anchoring protein 9)
- THSD4 (thrombospondin type 1 domain containing 4)
- RPS17 (ribosomal protein S17)
- BPTF (bromodomain PHD finger transcription factor)
- RPS3 (ribosomal protein S3)
- RPL36 (ribosomal protein L36)
- RPS12 (ribosomal protein S12)
- CSTB (cystatin B)
- RAD51B (RAD51 paralog B)
- IER3 (immediate early response 3)
- HM13 (histocompatibility minor 13)
- ZMYND8 (zinc finger MYND-type containing 8)
- RPL37A (ribosomal protein L37a)
- RPS27 (ribosomal protein S27)
- EFNA5 (ephrin A5)
- GPRC5A (G protein-coupled receptor class C group 5 member A)
- PPIB (peptidylprolyl isomerase B)
- STC1 (stanniocalcin 1)
- RPL19 (ribosomal protein L19)
- MT1X (metallothionein 1X)
- LOC112694756 (uncharaterized LOC112694756)
- MRPS6 (mitochondrial ribosomal protein S6)
- RPL9 (ribosomal protein L9)
- KCNMA1 (potassium calcium-activated channel subfamily M alpha 1)
- CST3 (cystatin C)
- CEMIP (cell migration inducing hyaluronidase 1)
- RPLP2 (ribosomal protein lateral stalk subunit P2)
- TMTC2 (transmembrane O-mannosyltransferase targeting cadherins 2)
- RPL11 (ribosomal protein L11)
- GBE1 (1,4-alpha-glucan branching enzyme 1)
- CDCP1 (CUB domain containing protein 1)
- HMGA1 (high mobility group AT-hook 1)
- RPL8 (ribosomal protein L8)
- MBD5 (methyl-CpG binding domain protein 5)
- ANKRD37 (ankyrin repeat domain 37)
- AGR2 (anterior gradient 2, protein disulphide isomerase family member)
- RIN2 (Ras and Rab interactor 2)
- RPL37 (ribosomal protein L37)
- S100A6 (S100 calcium binding protein A6)
- GNAS (GNAS complex locus)
- SCFD1 (sec1 family domain containing 1)
- ACBD3 (acyl-CoA binding domain containing 3)
- CPE (carboxypeptidase E)
- BLZF1 (basic leucine zipper nuclear factor 1)
- GFPT1 (glutamine--fructose-6-phosphate transaminase 1)
- RPS24 (ribosomal protein S24)
- DNAJC3 (DnaJ heat shock protein family (Hsp40) member C3)
- PER2 (period circadian regulator 2)
- RPL28 (ribosomal protein L28)
- NTSR1 (neurotensin receptor 1)
- TANC2 (tetratricopeptide repeat, ankyrin repeat and coiled-coil containing 2)
- GRAMD1B (GRAM domain containing 1B)
- RPL12 (ribosomal protein L12)
- S100A9 (S100 calcium binding protein A9)
- TRIM56 (tripartite motif containing 56)
- HSP90AA1 (heat shock protein 90 alpha family class A member 1)
- RPL23 (ribosomal protein L23)
- CUX1 (cut like homeobox 1)
- SUMF1 (sulfatase modifying factor 1)
